Gene set: GSE111247 11 V 5 TEMOZOLOMIDE HUMAN
Species: Homo sapiens
Database: Enrichr library RummaGEO DrugPerturbations 2025
Study: GSE111247
Set type: genes differentially expressed after treatment with a drug or compound
Resource: https://rummageo.com/

Up-regulated or higher (1102):
AATF, ABCB1, ABCF2, ABCF2-H2BK1, ABL2, ACAA2, ACOD1, ACOT7, ACSS1, ACTG1, ACYP1, ADAMTS6, ADARB2, ADAT1, ADCY1, ADCY8, ADGRE5, ADH6, ADSL, ADTRP, AFMID, AGK, AHCY, AHSA1, AJUBA,
AK8, AKAP12, ALDH1B1, ALDH1L2, ALDOC, ALX4, ALYREF, AMOTL1, AMOTL2, ANAPC1, ANAPC15, ANAPC5, ANAPC7, ANKFY1, ANKLE1, ANKRD13A, ANKRD44, ANKRD52, ANKRD54, ANKS6, ANLN, ANXA1, ANXA2, ANXA6, AP2B1,
APOBEC3B, ARHGAP19, ARHGEF10, ARHGEF26, ARHGEF39, ARL6IP1, ARMCX4, ARNT2, ARSJ, ASCC2, ASF1B, ASH2L, ATAD2, ATP5F1B, ATP5MC1, ATP5MF, ATP5MG, ATP5MGL, ATP5PB, ATRIP, ATXN10, AUNIP, AURKA, AURKB, BACE1,
BANF1, BAZ1B, BCCIP, BIRC5, BLCAP, BMP4, BMPER, BOLA3, BRD8, BRD9, BRI3BP, BUB3, BYSL, BZW2, C11orf98, C1QBP, C21orf58, C2CD3, C3orf52, C5orf46, CABLES2, CACNA2D3, CACNG4, CALCR, CALM1,
CALM3, CALML4, CAMKV, CAP1, CAPN2, CASC3, CASP2, CBFA2T3, CBX5, CCAR1, CCL2, CCL26, CCNB1, CCNB2, CCND3, CCNE1, CCNF, CCT2, CCT3, CCT5, CCT6A, CCT7, CCT8, CD320, CDC20,
CDC25A, CDC25B, CDC25C, CDC45, CDCA3, CDCA4, CDCA5, CDCA8, CDH13, CDK2, CDK5RAP1, CDK5RAP2, CDT1, CENPL, CENPM, CENPN, CENPO, CENPP, CENPV, CENPW, CEP41, CEP43, CEP72, CEP85, CEP89,
CERS2, CFAP251, CFTR, CHAF1A, CHAF1B, CHCHD3, CHD1L, CHD4, CHML, CIP2A, CKAP5, CKS1B, CLN6, CLSPN, CLU, CLVS1, CMTR1, CNN2, CNOT1, CNOT9, CNTROB, COG4, COL17A1, COL18A1, COL25A1,
COMMD1, COMMD9, COPS6, COQ2, CORO1A, CORO1C, COX5A, COX7A2, COXFA4, CPA4, CPSF3, CPSF6, CPSF7, CRKL, CS, CSE1L, CSF3R, CSTF1, CSTF2, CSTF2T, CTNNBL1, CTPS1, CTXND1, CUL1, CWF19L1,
CYP4B1, DACT3, DAPK1, DARS2, DBF4B, DCLRE1B, DCPS, DCTPP1, DDAH1, DDB2, DDIAS, DDX23, DDX27, DDX39A, DDX39B, DDX42, DDX47, DDX56, DESI2, DHDDS, DHODH, DHRS3, DHRS7B, DHX15, DHX33,
DHX8, DHX9, DIS3L, DKC1, DLST, DNAAF10, DNAJC17, DNAJC5, DNAJC5B, DNAJC6, DNAJC9, DNMT1, DOCK5, DPF1, DPY19L2, DPYSL3, DROSHA, DRP2, DTD1, DTL, DTYMK, DUS2, DYNLL1, DYNLT1, E2F1,
E2F8, EBNA1BP2, ECHDC2, EDN1, EEF1B2, EEF1G, EFEMP1, EIF2B1, EIF2B3, EIF2B5, EIF2D, EIF3B, EIF3D, EIF4A1, EIF4A3, EIF4ENIF1, EIF4G2, EIF4H, ELAC2, ELAVL1, ELOVL2, ELP3, ELP6, EMC1, EMC8,
EME1, ENC1, ENKUR, ENOSF1, EPPIN, ERAL1, ERCC2, ERCC3, ERVK3-1, ESCO2, ESPL1, EWSR1, EXO1, EXOG, EXOSC10, EXOSC2, EXOSC5, EXOSC9, EXT2, EZH2, EZR, FAAP24, FAF1, FAM120A, FAM216A,
FANCA, FANCD2, FANCE, FANCG, FANCI, FARSB, FASTKD2, FBL, FBLN5, FEN1, FIRRM, FKBP15, FKBP1A, FKBP4, FLG, FLNB, FMO3, FN3KRP, FOXM1, FOXRED1, FRMD3, FTSJ1, FUBP1, FUS, GART,
GATB, GBP1, GEMIN4, GEMIN5, GEN1, GINS1, GINS2, GINS3, GINS4, GLE1, GLI3, GLIPR2, GLIS3, GLRB, GLRX3, GLYR1, GNL2, GNL3L, GOLGA8O, GOT2, GPATCH4, GPR39, GPRIN2, GRK5, GRK6,
GRPEL1, GTF3C2, GTPBP4, GTSE1, GUSB, H2AX, H2AZ1, H2BC9, H3-3B, HADH, HAPLN1, HARS1, HAUS5, HAUS7, HAUS8, HDGF, HEG1, HIRIP3, HIVEP1, HMBS, HMGB2, HMGB3, HMGN2, HMMR, HNMT,
HNRNPA1, HNRNPA3, HNRNPAB, HNRNPC, HNRNPH1, HNRNPK, HNRNPL, HNRNPM, HNRNPR, HNRNPU, HNRNPUL1, HNRNPUL2, HPX, HRK, HROB, HSP90AA1, HSP90AB1, HSPA8, HSPD1, HUNK, HUWE1, ICMT, IFRD2, IFT122, IGFBP6,
IGFBPL1, IGSF9, ILF2, ILF3, ILK, ILKAP, IMMT, IMPDH2, INAVA, INCENP, INSL3, IPO4, IPO5, IPO9, IQGAP3, ISG20L2, ITGB1BP1, ITGB1BP2, ITGB2, ITSN1, IVD, JAML, JPT1, KANK1, KANSL2,
KARS1, KAT2A, KAT7, KAZN, KBTBD12, KBTBD8, KCNJ12, KIF18B, KIF20A, KIF22, KIF23, KIF24, KIF2C, KIF4A, KIFC1, KLF10, KNSTRN, KPNA2, KPNB1, KRT12, KRT5, KRT79, L3MBTL2, LARP1, LARS2,
LAS1L, LDHA, LDHB, LDLR, LGALS1, LGALS3, LHFPL6, LIMCH1, LIMS3, LMNB1, LMNB2, LONP1, LPA, LPL, LRIG1, LRR1, LRRC43, LSG1, LSM2, LSM4, LYPD1, MACROH2A1, MAD2L2, MAP3K1, MAP4K1,
MAPKAPK5, MAPRE1, MAT2A, MAZ, MB21D2, MCCC1, MCM10, MCM3, MCM4, MCM5, MCM7, MCM8, MDC1, MDN1, MECR, MED27, METTL1, METTL3, MGME1, MKI67, MKRN2, MLH1, MMP12, MPG, MPHOSPH6,
MPIG6B, MPP2, MRM2, MRPL11, MRPL15, MRPL16, MRPL18, MRPL21, MRPL24, MRPL32, MRPL37, MRPL40, MRPL41, MRPL44, MRPL51, MRPL58, MRPL9, MRPS18B, MRPS27, MRPS7, MRPS9, MRTO4, MSL3, MTA2, MTCH2,
MTHFD1, MTOR, MUC6, MXRA7, MYBL2, MYCBP, MYL12B, MYL6, MYLK2, MYMK, MYO19, MYO1B, MYOF, NAALAD2, NAALADL1, NABP2, NAP1L4, NAT10, NAT8, NAV2, NBPF1, NBPF19, NCAPD2, NCAPD3, NCAPG2,
NCAPH, NCOR2, NDC1, NDUFA9, NDUFS5, NEDD8, NEK6, NES, NETO2, NF2, NGDN, NHEJ1, NHP2, NIFK, NIP7, NLE1, NLRP2, NME1, NOL11, NOL6, NOLC1, NOM1, NOMO3, NONO, NOP14,
NOP16, NOP56, NOP58, NOP9, NOPCHAP1, NPAS4, NPPB, NR2C2AP, NSD2, NSUN2, NUAK2, NUBP2, NUDC, NUDT1, NUDT16, NUP107, NUP155, NUP188, NUP205, NUP214, NUP37, NUP50, NUP85, NUP88, NUP93,
NUP98, NUSAP1, NUTF2, NVL, NXN, ODF2, OLR1, OPN3, OR2AE1, OR52K1, OR7D4, ORC6, OSBPL5, OXA1L, OXCT1, OXNAD1, PA2G4, PAAF1, PABPC4, PABPN1, PADI2, PAICS, PAQR5, PARK7, PARN,
PARP1, PCBP2, PCLAF, PCNT, PDCD11, PDCL3, PDE7A, PDGFB, PDLIM1, PDLIM5, PDRG1, PDSS1, PDZD11, PFAS, PFN1, PGA3, PGAM5, PHB1, PHB2, PHF19, PIEZO2, PIGU, PIK3R3, PIMREG, PIP5K1A,
PITHD1, PITPNA, PITRM1, PKMYT1, PKP4, PLCXD1, PLK1, PLP2, PLXNA4, PM20D2, PNN, PNPT1, POC1A, POFUT1, POLA1, POLA2, POLD2, POLDIP2, POLDIP3, POLE, POLE2, POLE3, POLH, POLR1A, POLR1B,
POLR1D, POLR1E, POLR1G, POLR2C, POLR2D, POLR3A, POLR3C, POLR3K, POMZP3, PORCN, POTEF, PPFIA2, PPIA, PPIE, PPIF, PPIH, PPIL1, PPM1G, PPP1R8, PPP2R1B, PPP2R5D, PPP4R1, PPP5C, PRC1, PRDM15,
PRDX1, PRDX3, PRDX5, PRELID1, PRIM1, PRIM2, PRKAG2, PRKD1, PRKDC, PRMT5, PRMT6, PRNP, PRPF19, PRPF3, PRPF38B, PRPF4, PRPF8, PRPS1L1, PRR11, PRSS51, PSMB5, PSMB6, PSMC1, PSMC3, PSMC3IP,
PSMC5, PSMD1, PSMD11, PSMD2, PSME3, PSPC1, PSRC1, PTDSS1, PTMA, PTN, PTPN1, PTPN14, PTPRQ, PTTG1, PXMP2, PYDC1, PYGL, PYGM, QRICH1, QTRT2, RAB11FIP1, RABEPK, RACGAP1, RAD51, RAD54L,
RAD54L2, RAN, RANBP1, RASGRP1, RASSF1, RBFOX2, RBM12, RBM19, RBM28, RBM3, RBM5, RBM8A, RBMX, RBP4, RBPMS, RBX1, RCC1, RCCD1, RCL1, RFC2, RFC3, RFC4, RFC5, RFPL2, RFT1,
RFWD3, RHNO1, RIMBP2, RIPOR2, RMDN3, RNASE3, RNASE7, RNASEH1, RNASEH2A, RNF121, RNF26, RNPS1, RPIA, RPL10A, RPL11, RPL12, RPL14, RPL15, RPL27, RPL3, RPL30, RPL32, RPL34, RPL35, RPL35A,
RPL36A, RPL37A, RPL39L, RPL41, RPL7A, RPL7L1, RPLP0, RPP14, RPS10-NUDT3, RPS17, RPS18, RPS19, RPS20, RPS21, RPS23, RPS26, RPS3, RPS4X, RPS6, RPS7, RPS8, RPSA, RPSA2, RPUSD4, RRM1,
RRM2, RRP36, RRP8, RSU1, RTCB, RTKN2, RTTN, RUVBL1, RYR3, S100A10, S100A13, S100A2, S100A3, SAAL1, SACK1D, SAE1, SAP18, SAPCD2, SCAF4, SDHB, SDSL, SEH1L, SEPHS1, SERPINA10, SF3A1,
SF3A3, SF3B2, SF3B3, SFPQ, SH3D19, SHCBP1, SHMT1, SHPK, SIGMAR1, SKA1, SLAMF8, SLC13A1, SLC16A9, SLC19A1, SLC25A15, SLC25A19, SLC25A21, SLC25A28, SLC25A3, SLC25A5, SLC25A53, SLC30A2, SLC35D4, SLC35F2, SLC37A2,
SLC43A3, SLC7A6, SLIRP, SMAD3, SMAP2, SMARCD1, SMARCE1, SMC1A, SMIM29, SMPD4, SMYD4, SMYD5, SNAPC1, SNRNP200, SNRNP25, SNRNP40, SNRPA, SNRPB, SNRPC, SNRPD2, SNRPD3, SNRPE, SNRPF, SNRPG, SNU13,
SOD1, SORD, SPAG5, SPC24, SPDYE16, SPECC1, SRP68, SRSF1, SRSF2, SRSF3, SRSF7, SSRP1, SSX1, ST3GAL3, ST3GAL5, STAB2, STARD7, STIL, STIP1, STK31, STK38, STOML2, SUCLG1, SULF2, SULT1A3,
SUN2, SUPT16H, SUSD2, SUV39H1, SVEP1, SYNJ2, SYT15B, TAC4, TACC1, TACC3, TAF15, TAF4, TAF5L, TAGLN2, TARDBP, TCOF1, TCP1, TDP1, TEAD4, TERF2, TERT, TESC, TFAP2C, TFDP1, TGIF2-RAB5IF,
THEM4, THRAP3, TIAM2, TICRR, TIMELESS, TIMM10, TIMM21, TIMM23, TIPE1, TIPIN, TJP2, TK1, TMEM106C, TMEM138, TMEM14B, TMEM176B, TMEM237, TMPRSS7, TMX2, TNPO2, TNRC6C, TOE1, TOMM22, TOMM5, TOMM6,
TOP3A, TPI1, TPM1, TPM3, TPM4, TPX2, TRA2A, TRA2B, TRAIP, TRAM2, TRIM14, TRIM50, TRIM59, TRIP13, TRIT1, TRMT44, TRMT6, TRMU, TROAP, TRPC3, TRRAP, TSEN2, TSFM, TSPAN2, TSR1,
TSR2, TTC27, TTC4, TTF2, TTI1, TTL, TTLL4, TTPAL, TUBA1B, TUBA1C, TUBA4A, TUBB, TUBB4B, TUBB6, TUBG1, TUBGCP3, TUBGCP4, TXNRD2, TYMS, U2AF1, UBA52, UBAP2, UBB, UBE2C, UBE2G2,
UBE2I, UBE2N, UBE2S, UBE2T, UBE3B, UBE3C, UBIAD1, UBP1, UBR7, UBTF, UCK2, UFD1, UHRF1, UMPS, UNC119B, UPF3A, URB1, URB2, USP32, USP43, USP5, UTP14A, UTP20, UTP4, VANGL1,
VARS1, VCL, VDAC1, VDAC2, VDAC3, VPS45, VPS72, VTA1, WARS2, WBP11, WDR1, WDR12, WDR27, WDR3, WDR33, WDR5, WDR62, WDR74, WDR77, WNK2, WRAP53, WWC1, XPO5, XPO7, XRCC1,
XRCC2, XRCC3, XRCC5, XRCC6, YBX1, YLPM1, YWHAE, YWHAH, ZC3H8, ZC3HC1, ZIK1, ZNF207, ZNF257, ZNF45, ZNF473, ZNF512, ZNF530, ZNF649, ZNF66, ZNF695, ZNF714, ZNF736, ZNF738, ZNF778, ZNHIT6,
ZW10, ZWINT

Down-regulated or lower (719):
ABCG1 ABHD17C ABHD2 ABHD5 ABHD6 ABTB1 ACAD11 ACD ACKR5 ACVR2B ADAM17 ADAT3 ADRA1B AGAP2 AGRN AGXT AJM1 AKAP17A ALKAL1 ALPK1 ANG ANKHD1 ANKRA2 ANKRD34A ANKZF1
ANO10 ANXA7 APOD APOL1 ARHGAP12 ARHGAP24 ARHGAP4 ARHGAP9 ARHGEF25 ARHGEF3 ARLN ARMCX3 ARSA ASB11 ASMTL ASPN ASXL3 ATP6AP2 ATP6V0D2 ATP6V1B1 ATP6V1C1 ATP9A AUH B2M B3GNT9
B4GALT5 B4GAT1 BAZ2B BBC3 BBS9 BCAS3 BCL11B BCL2L11 BEX2 BKGD BLOC1S4 BNIP3L BORCS5 BRD3 BTBD3 BTBD8 BTN3A1 BTN3A2 C11orf71 C11orf96 C17orf100 C17orf58 C1orf56 C5AR1 C6orf62
C9orf72 CA13 CAB39L CALCRL CARD16 CASTOR1 CATSPER2 CBARP CBR1 CCDC106 CCDC154 CCDC196 CCDC28A CCDC69 CCDC85A CCDC85B CCDC9 CCKAR CCNDBP1 CCSER2 CD276 CDH5 CDHR1 CDKN1B CDNF
CEMIP CERS1 CERT1 CFAP161 CFAP36 CFHR2 CGAS CHMP1B CHORDC1 CHPF CHRM3 CHST15 CHST7 CHST8 CIMAP1B CLIP3 CLN5 CMC1 CMIP CNOT10 CNTFR COL9A2 COMMD7 COPZ2 CRB3
CREB5 CREBRF CRELD1 CRYAB CSNK1G2 CSTB CTAG1A CXXC1 CYB561 CYBRD1 CYP4V2 CYP51A1 DCAF6 DDIT4L DENND10 DENND1A DEPTOR DERL1 DHRS7 DHX32 DHX40 DHX58 DMRTA2 DNAAF19 DNAAF9
DNAI4 DNAJB9 DNAJC16 DNAJC18 DNAL1 DNASE2 DOCK4 DOCK9 DPP7 DRC9 DRD4 DSCAM DUSP10 DUSP15 DUSP16 DUSP4 ECH1 EEIG1 EFHD1 EIF2AK3 ELFN1 ELOVL7 ERCC5 EVA1B EXOSC6
EXTL3 FABP3 FAM110B FAM114A1 FAM117B FAM171A2 FAM171B FAM174A FAM240B FASN FBLL1 FBRSL1 FBXL15 FBXL20 FBXO38 FCGRT FCHSD2 FDPS FGF10 FGF13 FICD FLRT3 FMNL3 FOXD1 FOXL2
FOXN3 FOXO3 FOXO4 FRAT1 FREM1 FTH1 FYCO1 FYN FZD1 GAA GABARAPL1 GABARAPL2 GABRG1 GAL3ST3 GATAD1 GCLC GDPD1 GGN GID4 GLDN GLMP GLRX GLTPD2 GNB5 GNPDA1
GOLGA2 GOLGA3 GOLGB1 GOLM2 GORASP2 GPAT3 GPNMB GPR150 GPR153 GPR158 GPR37 GREM2 GRHL3 GSDME GSPT2 GSTA4 GTF2IRD2B H1-10 HBP1 HCST HDAC9 HECA HELZ2 HERPUD1 HEXA
HEY1 HIP1R HMGCR HMGCS1 HMX1 HOXB3 HOXB4 HSD17B11 HSD17B14 HSD17B4 HSDL1 HSPBAP1 HTR7 ICAM1 ICAM5 IDI1 IDNK IER5L IFIT2 IFIT3 IFNGR1 IFT20 IFT54 IFT70A IGFBP2
IGFL4 IGIP IGSF3 IL2 INAFM1 ING4 INPP5A INPP5F INSIG1 INSIG2 IQSEC3 IRX4 IRX5 ISG20 ISYNA1 ITGA6 ITM2C ITPRIPL2 JARID2 JMY JRKL JUN JUND KAZALD1 KBTBD3
KCNH6 KCNQ4 KCTD18 KDSR KIAA0232 KIAA0513 KIF13B KIF3C KLF11 KLF3 KLHDC2 KLHL2 KLHL24 KLHL36 KLHL5 KREMEN1 KY LAMP1 LAPTM4A LARP6 LBHD1 LCN10 LCN2 LDHD LEF1
LENG9 LGR6 LHX3 LILRA5 LIN7B LINC02798 LIPT1 LKAAEAR1 LMBRD1 LONRF1 LPAR3 LPIN1 LRIG3 LRP10 LRP1B LRP6 LRRC24 LTK LYSET LZTS3 MACROH2A2 MAGED1 MAGED2 MANBA MANSC1
MAP1LC3A MAP2K6 MAPK10 MARCHF8 MEIS3 METTL23 MEX3B MFSD11 MGLL MIB2 MID1IP1 MIMS2 MKRN1 MMP12 MMP17 MMP28 MOAP1 MOCS3 MPG MPHOSPH8 MPST MRPL41 MSMO1 MTHFR MTNR1B
MTURN MUSK MVD MVP MXI1 MYO1E N4BP1 NAB2 NAMPT NANP NBDY NBPF11 NBR1 NEBL NEK11 NEU4 NFE2L2 NFKBIA NFKBIL1 NGRN NHLRC3 NICOL1 NME3 NME4 NOP53
NOXA1 NPC1 NR2F6 NR4A2 NRCAM NRN1 NTN1 NUCB2 NUMB NUPR1 OCEL1 OCLN OLFML2A OPHN1 OPTN ORAI3 OSBPL10 OSBPL2 OST4 OTUD1 OTX1 P3H3 PACRG PANK4 PANX2
PAPSS2 PARP14 PBXIP1 PCDHA10 PCDHGA10 PCDHGA4 PCDHGB1 PCMTD1 PCMTD2 PCSK1N PCSK9 PDCD4 PDE8A PDIA5 PDK3 PDP2 PDXDC1 PEX39 PGGHG PHC1 PHF11 PHOSPHO1 PHTF1 PHYH PIGR
PIK3IP1 PIKFYVE PIP4P2 PITX1 PLCD1 PLCL1 PLD3 PLEKHA4 PLEKHF1 PLEKHG1 PLEKHG5 PLEKHH2 PLEKHH3 PLPP5 PLPP6 PLXNC1 PMEPA1 PNRC1 PPARA PPIC PPM1M PPM1N PPP1R3D PRKAB2 PRKAR2B
PRKCSH PRNP PROB1 PROM1 PRR7 PRSS2 PRSS38 PRX PRXL2A PSAT1 PSEN1 PTK7 PTPRCAP PXT1 RAB22A RAB29 RAB31 RAB43 RABAC1 RABGAP1 RAPGEF3 RASA4 RASD1 RCAN2 REEP6
RELL1 RELL2 RFX2 RGCC RGL2 RGS6 RGS9BP RHOQ RIMS3 RNASE4 RNASEL RNF103 RNF13 RNF14 RNF145 RNF146 RNF157 RNF183 RNFT1 RNMT RRAGC RRBP1 RSPH3 RTN4 S100A9
S1PR1 S1PR2 SARAF SAT2 SC5D SCAND1 SCD SCGB1D1 SDCBP SEC22B SEL1L3 SELENOH SELENOS SERINC1 SERINC3 SERINC5 SERPINI1 SGPP1 SH3PXD2A SHFL SIX5 SLC10A6 SLC12A6 SLC15A4 SLC16A13
SLC17A5 SLC1A1 SLC25A36 SLC27A1 SLC29A4 SLC2A10 SLC2A3 SLC33A1 SLC33A2 SLC35H1 SLC38A1 SLC39A11 SLC39A8 SLC41A2 SLC44A3 SLC48A1 SLC49A4 SLC50A1 SLC67A2 SLC71A1 SLX1B SMAD9 SMIM10L1 SMPDL3A SNN
SNRK SNTA1 SNTB1 SNX30 SNX9 SOCS1 SORCS1 SOS2 SOX9 SP100 SP9 SPACA7 SPCS1 SPIRE1 SPIRE2 SPON1 SPON2 SQLE SRD5A3 SRGAP1 SSBP4 STAP2 STARD10 STARD4 STOML3
STS STX3 SULT2B1 SUMF1 SYT14 TACC2 TAGAP TAMALIN TBC1D19 TBC1D4 TBC1D8 TBL2 TBX3 TCEAL6 TCN2 TCP11L2 TENM4 TEX46 TGFA TGFBR3 TGFBR3L THEMIS2 TIMM10B TIPE3 TLCD1
TLCD2 TLE1 TLR9 TM4SF19 TM9SF2 TMCC3 TMED10 TMEM160 TMEM248 TMEM256 TMEM260 TMEM35B TMEM41B TMEM51 TMEM54 TMEM59 TMEM60 TMEM63A TMEM67 TNFRSF21 TNFSF12 TNRC6B TNS2 TP53INP1 TPBG
TPD52L1 TPGS1 TPRG1L TPT1 TRANK1 TRAPPC5 TRIM13 TRIM2 TSC22D3 TSHZ2 TSPAN19 TSPAN7 TSPYL2 TSSK3 TSSK6 TWIST1 TXNDC15 UBE2H UBXN6 ULK1 URI1 USF2 USP54 VEGFB VGLL4
VIPR2 VPS13C VPS26C VPS51 WASHC2A WASHC2C WASL WIPI1 WLS XIAP XKR6 YIPF2 YPEL2 YPEL3 YPEL5 ZBED3 ZBTB47 ZBTB7A ZCWPW2 ZFAND4 ZFTA ZFYVE9 ZMAT3 ZMYM2 ZMYND8
ZNF10 ZNF224 ZNF320 ZNF358 ZNF395 ZNF396 ZNF425 ZNF428 ZNF470-DT ZNF471 ZNF516 ZNF517 ZNF628 ZNF740 ZNF836 ZNF865 ZNF98 ZNRF3 ZSCAN18
